Organism: Homo sapiens
Source: Enrichr library RNAseq Automatic GEO Signatures Human
Set type: genes differentially expressed between conditions of a GEO RNA-seq study

Up-regulated or higher (250):
SLC1A4 LARGE1 CUEDC1 MUM1 FLNC RP11-958N24.1 DNAJB2 STC2 TESK1 RPS26P6 RHBDD2 UPP1 ABCB1 ERN1 SLC66A1 CAP2 UBB AARS1 DYRK1B OSGIN1 CASZ1 RPL17P44 CARS1 BEST1 ZNF319
PKD1P1 ANKRD1 DNAJB1 MICALL1 AC090498.1 MRPL18 HSP90AB1 TRIB3 CSRNP1 SMOX CASKIN2 CLU RAB32 DNAJB4 PNLDC1 HSPA1L ROR2 NOTCH1 SPATA2 STIP1P3 FOS BRPF3 ARHGEF10L CTD-2122P11.1 HSPD1P1
GKAP1 SAMD4B SPR ACHE LRRC8D WARS1 SACK1D PHLPP1 SARS1 EIF4EBP1 HSPA4L SASH1 FBXL14 SPINDOC DAPK3 HSPA1A ZNF473 AHSA1 ABHD4 GEM TFE3 MBOAT7 SHMT2 DEDD2 NUCB1
SPTBN2 ULBP2 FGF21 BLTP3A IRAK2 ELF4 NIBAN1 CDC42EP1 LRIF1 PCBP4 GPT2 HSPB1 JDP2 BRSK1 ZFAND2A ADM2 P4HA2 CHAC1 RPS27AP2 HBP1 DUSP1 INHBE ARHGEF2 RPL10AP3 PREX1
RP11-1212A22.1 ATXN2L RAPGEF3 ZNF804A CHORDC1 ADAT3 RPSAP12 CTC-487M23.8 CHD3 HMOX1 PHF1 TSC22D3 TNFRSF12A HSPA7 HSPH1 HSPA5 CMYA5 CECR2 SH2B3 CACNA1H NAA60 NR4A1 CCDC9 FKBP4 GPATCH3
ZNF821 FUT1 BAG3 ENGASE RHBDD3 CACYBP TRAF2 SLC7A5 ZDHHC18 UPF1 ZFAND3 BRF2 KLF4 RP5-1052I5.2 FBLL1 PLEKHM2 LMAN2L IL20RB ME1 DBP UNC5B HSP90AB2P NUDC DNAJB5 UCHL1
SAT1 AC138969.4 DUSP8 RP11-333A23.1 SERPINH1 XBP1 AKNA AMOTL2 SLC3A2 RPL13AP5 RP11-30B1.1 PTOV1 INHBA MAP3K14 TENT4B NCOA7 MRTFA MBNL2 MICB MKNK2 GDAP1L1 CREBBP BEND4 HSPA8 SALL3
GIPC2 JMJD6 DNAJB6 RAET1K RP11-323I15.2 PITPNM1 CTD-2061E19.1 ANXA1 EEF1A1P36 JAM3 HSP90AA1 PEA15 CEBPB JUND SLC6A9 SQSTM1 STIP1 EEF1A2 SH3KBP1 RPSAP61 TPD52L2 ATF3 SESN2 TMEM97 KLHL25
MSX1 RANGAP1 TNFRSF1A CNN1 RPS3AP6 HSPB8 RP11-367G18.2 HSPA1B PPP1R15A IGF2R ADCY7 MAPK8IP1 AC125232.1 PCK2 ACOT7 RPL32P31 NFKBIL1 USP2 MEF2D IER5 NBPF25P SH3BP4 IP6K1 LONP1 ITGA5
RFX3 SAMTOR CRYAB DSC1 BCAR1 SLC7A11 GTF2IRD1 MIER2 NCOR2 EEF1A1P6 DDIT3 HSPA6 NKRF ULBP1 SULT1A1 UBC AARD PLOD1 PKD1 FGFR1 HERPUD1 ZNF746 ASNS LARP6 PGF

Down-regulated or lower (250):
ABT1, ADH5, AL589743.1, ALG10, ALG10B, ALG6, ALG8, AMD1, ANAPC13, ANAPC4, ANGEL2, ANP32A, ARF6, ARL17A, ARL6, ARLN, ARPP19, ARV1, ATG4C, ATP11C, ATP1B3, ATP5MC1, ATP5MC3, BRI3BP, BUB1B,
C14orf119, C1GALT1C1, C4orf46, CALM2, CAND1, CARNMT1, CD9, CENPI, CENPW, CHML, CLNS1A, CNOT7, COL7A1, COX16, COX7C, CSTF2T, CYB5A, CYB5B, DBI, DCAF1, DCAF16, DEGS1, DHCR24, DIMT1, DMAC1,
DUXAP9, EI24, EIF4E, ELMOD2, EPHA7, ERH, EXOC8, FABP5, FAM217B, FAM76A, FBXO5, FLRT3, FPGT, FZD4, GCSH, GCSHP5, GEMIN6, GINS1, GJA1, GLT8D1, GMFB, GNG10, GNG12, GTF2H5, H1-3,
H2AZ1, H4C2, H4C4, H4C5, H4C8, HILPDA, HMGA2, HMGB1, HMGN3, HNRNPA3, HOXA10, HPS3, HS2ST1, IGFBP5, IPO8, KICS2, KLHL23, KNTC1, KRT10-AS1, LAMTOR5, LANCL1, LDHA, LEPROT, LIN28B, LRRC58,
LRRC8B, LSM7, MAD2L1, MARCKSL1, MARS2, MAT2A, MEX3A, MOB1A, MTCH2, MTERF1, MTURN, MYCBP, MYO1G, NDC1, NDUFA1, NDUFB1, NDUFB3, NDUFC1, NDUFS5, NEDD8, NHLRC3, NIP7, NIPSNAP3A, NLN, NOL11,
NREP, NSUN5P1, NUFIP2, NUP155, OXSM, PAQR8, PCDH9, PCNA, PDP2, PEX11B, PFN2, PIGM, PIGW, POLE2, POLE3, POLR1C, POLR2F, POLR2J2, POLR2L, POU4F1, PPIA, PPP2R1B, PRDX3, PRPS1, PTGR3,
PTMA, PWP1, RAB11A, RAB23, RBBP4, RBL1, RBM12, RBM12B, RBX1, REEP5, RP11-20I23.1, RP11-673D15.9, RPA3, RPGRIP1L, RPL21, RPS26, RRM2, SDHD, SEC61G, SLC25A32, SLC35A5, SLC44A5, SLC6A15, SLF2, SLITRK5,
SNN, SNRPD1, SNRPD2, SNRPD3, SNRPE, SNRPF, SNRPG, SOAT1, SOCS4, SOX4, SPRYD4, SPTSSA, SRP9, SRSF2, SS18L2, STT3B, SUB1, SUMO2, SVIP, TIMM17A, TIMM8A, TMA7, TMEM106B, TMEM14A, TMEM14B,
TMEM14C, TMEM168, TMSB10, TOMM5, TOMM6, TRIAP1, TRIM52, TRMT5, TRMT61B, TTF2, TXN, TXNDC17, UBA3, UQCC5, VCAN, VDAC3, VKORC1L1, VMA21, WDCP, WDR35, WDR36, WDR89, XXBAC-BPG32J3.20, ZBED5, ZBTB33,
ZBTB5, ZBTB6, ZFP62, ZNF121, ZNF146, ZNF224, ZNF234, ZNF260, ZNF300, ZNF304, ZNF322, ZNF440, ZNF551, ZNF552, ZNF57, ZNF587, ZNF587B, ZNF620, ZNF717, ZNF772, ZNF776, ZNF780A, ZNF84, ZNHIT6, ZWINT

Set: Off-Target Crispr-Guided Base Editors GSE121668 1
Study: GSE121668
